Organism: Homo sapiens
Source: Enrichr library L1000 Kinase and GPCR Perturbations
Set type: genes differentially expressed after knockdown, knockout, mutation or overexpression of the named gene
Resource: https://clue.io/

Up-regulated or higher (300):
AAK1, ABCA6, ABCB8, ACAT2, ACSBG1, ACTG1, ACTR2, ADAM20, ADK, AFF3, AIRE, ALDOA, ANKRA2, APOL6, ARAP3, ARHGDIG, ARHGEF10, ARSD, ASF1A, ASIC3, BCL2, BFSP1, BLVRA, BPY2, BRAF,
BRSK2, BUB3, CACNA1I, CAMKK2, CASK, CASP2, CASP5, CBX2, CC2D1A, CC2D2B, CCDC92, CCKAR, CD8B, CDK1, CEACAM1, CEP97, CETN1, CGRRF1, CHAF1B, CHRNB1, CIB2, CLOCK, CNOT4, CNOT6, CNOT8,
COX15, CPA4, CPN2, CREBZF, CRYBA1, CST8, CTAGE9, CTPS2, CTRL, CXCL14, CYP39A1, CYSLTR1, DAB2, DCAKD, DCTD, DDIT4, DDR1, DEDD, DEFB126, DEPDC1, DLEC1, DNAAF2, DNASE2B, DOCK5, EAPP,
EDIL3, EMX1, EP400, EPN3, ERLIN1, ESRP1, ETNK1, EYA3, FAF2, FAM120C, FAM215A, FDFT1, FLJ20712, FOCAD, FOXD3, FOXJ2, FOXJ3, FURIN, GABRR2, GDI2, GJB3, GPNMB, GPR32, GPR35, GPRC5D,
GRAMD4, GRB10, GSPT1, GSTZ1, GZMM, HAUS5, HES2, HMGN1, HNRNPH3, HOXC11, HOXD12, HP, HSBP1, HSPB2, HYAL1, ID3, INCENP, ING2, KAZALD1, KCNH1, KCNJ4, KDELR1, KIF20A, KLHL1, KLHL12,
KPNA2, KRT19P2, LAMA3, LAMA4, LILRA5, LOC100131510, LOC145678, LOC729164, LONRF3, LOX, LPAR2, LPCAT1, LRP12, LRP3, LUZP2, LZTS1, MAPK13, MAPK9, MAPT, MARCHF7, MAST2, MED28, MFN1, MINDY1, MKLN1,
MORF4L1, MPIG6B, MRPL46, MT3, MTMR8, MYT1, N4BP2L2-IT2, NAP1L1, NBR1, NCKIPSD, NDRG3, NDST1, NDUFA10, NEURL1, NEUROD2, NFKB1, NOCT, NOS1AP, NPIPB3, NTRK2, OAS1, OAS2, OR10C1, OR7C1, OR7C2,
OR7E19P, PAK2, PAQR4, PARVB, PDE4C, PDGFA, PDS5A, PEX10, PGM1, PHAF1, PHF2, PHLDB1, PIP4K2A, PLEKHB1, PMCH, POLR3B, POU2F2, PPARD, PPP1R3A, PPP2R2B, PRIM2, PRO2964, PRR4, PSMA6, PSMD13,
PTK7, PTP4A1, PTPRA, PTPRN2, PTPRR, PTPRS, R3HDM1, RAB2A, RAB40C, RABGAP1, RAD52, RAD54B, RALGDS, RBBP5, RBP3, REST, RFX1, RHEB, RPL27A, RPL38, RPLP2, RPS2, RRN3P1, RYR2, SARDH,
SCAND2P, SEPTIN2, SIPA1L1, SIRPA, SLC35C1, SLC6A7, SLC7A11, SMARCB1, SMR3A, SMYD2, SNAP25, SNAPC3, SNTG2, SP110, SPAG5, SPDEF, SPINT1, SPINT3, SPTBN1, SPTBN2, SPTLC2, SRD5A3, SRP9, SRPK3, ST6GALNAC4,
STAM2, STMN2, SV2B, SYNGR3, SYNRG, TBC1D2B, TBC1D8B, TBX2, TESPA1, TGFA, TGM2, TINF2, TK2, TKFC, TLR4, TMEM156, TMEM258, TNFRSF10B, TNFRSF10D, TNKS2, TNNI2, TNNI3K, TPSG1, TRIM27, TSFM,
TSN, TUB, TWF2, UBE2D2, UBR7, UBTD1, ULBP1, USP1, USP5, USP7, UTY, VPS13D, VRK1, WDR48, ZC3H7A, ZDHHC3, ZFY, ZNF155, ZNF280B, ZNF446, ZNF480, ZNF549, ZNF749, ZSCAN18, ZSCAN5A

Down-regulated or lower (300):
EMSY, PFDN1, THOC5, ITGAE, ATAD2B, GNGT1, ZNF407, IFNA10, RAD51B, ATP6V1D, TRO, LTBP4, ROBO4, MGC2889, KLHDC10, ATP6V0A2, FYCO1, PHKA1, DTWD1, PICK1, AMDHD2, ERCC1, SEPHS1, HPRT1, PBOV1,
ZFTRAF1, SNAPC4, THOP1, CSNK1G2, NUFIP1, EPB41L4B, CLK2, CDK7, GARNL3, TAF5, ZNF415, DOP1A, CRX, ARMC8, FUZ, MTF2, MORC1, CYB561D2, MLH1, RNASEH2B, FAAP100, ZNF223, TSPAN4, CACNA1G, UBE3C,
PARD6A, PREX2, CENPM, SMC4, PIAS4, TFIP11, IL25, USP27X, PCDH11Y, NR2E3, EIF2B4, GSTCD, MTPAP, KIF2C, FRMPD4, SKIC3, TPI1, TRMT2A, TRAM2, DVL3, MYBBP1A, EXOSC1, USP9X, CEP57, MIP,
FDPS, RPSA, NSD1, DLX4, LHB, RPS12, IHH, OR2W1, BCO1, NEK3, IFNA5, MICU1, ZNF695, BCL7C, H3C12, LOC100093698, NOL6, MRPS14, USP8, GORASP1, HESX1, DRD1, TRIM52, ANKH, DAGLA,
SULT1C2, PPCDC, PRDM5, IRF2BP1, LGALS3BP, C12orf43, KNL1, RTCB, OR1A1, SPHK2, RUFY3, KRIT1, GALNT8, BAZ2A, SAP18, LOC100127886, EMC6, NUP85, EMILIN2, JMJD7, JPH3, CDK8, GNAT1, UPK1A, HTR7P1,
HOXD9, SYNGR1, FNBP1L, SLC7A4, SCLY, STEEP1, ARID5A, ALDH1A2, COX10, TOP3A, PPP3CB, PPP1R12B, ZNF675, LDHB, GNAS, SGF29, DNM2, SOX30, CAPZA2, SLC35B1, HECW1, PCSK6, HRH4, LINC00474, DAP3,
RPS24, PIN1, TMEM8B, COQ8A, LDAH, RPL17, RPS6KA6, OR7E24, EMILIN1, KCND2, DLEU1, TAS2R13, MSC, LRRC2, INPP5J, INTS11, RAB40A, ALKBH4, ATP1B4, MTOR, CYP2E1, PCDH11X, SPICE1, PCIF1, C5AR2,
CRADD, WASHC5, CLCA3P, SGSM2, MAP2K7, ADGB, CIITA, SNX5, RPL4, GUCA1A, ZFP2, NT5DC2, MSRB1, HNRNPA3P1, SPAG16, ADAMTSL2, NDST2, GNMT, PLEKHM2, DNMT1, ZNF507, DDOST, NDUFAF5, FNBP1, RAB40AL,
NELFA, CCL8, MMP14, SPO11, AMOT, STUB1, PPM1G, LOC100505960, BAD, COPS2, UBA7, RPS13, PTPN1, RPS28, CLDN6, FIRRM, HPS1, MRPS2, FAAH, ZNF234, PAX2, KCNH6, TTTY2, NT5DC3, ADGRD2,
TAF1C, IFNW1, FFAR3, TBXA2R, UBE3A, OR2J2, SYCP1, VIPR2, TLK2, RPL18, VPS33A, DMD, ITGB1BP2, MLST8, NME3, ZNF512B, FST, TSBP1, RPS27, RRP9, SLITRK2, RPS7, DYNC1LI1, IQCB1, H4C6,
GPR85, DDX54, MPHOSPH9, NOL11, REXO4, VENTX, RPF1, ZIC4, UBE3B, RFC1, PYHIN1, DLG4, GLB1, AIPL1, RPL10, SACM1L, CASP10, SLC12A9, SLC18A1, GNL2, KLHL22, MC3R, BPESC1, KLK15, URB2,
ABT1, LINC00837, ZNF157, EXTL3, RAD21L1, YJU2, GZMA, CACNG1, PRIM1, ATOSB, NXF1, SLCO5A1, ADAM22, NOP56, FBXL18, PPBPP2, SERPINI2, FOLR2, SLC66A3, HSPA8, PDE6C, MED22, PGAP6, EPB41L4A-DT, ZNF688

Set: GPR150 knockdown 96h PC3
